Organism: Homo sapiens
Source: Enrichr library LINCS L1000 Chem Pert
Set type: genes differentially expressed after treatment with a drug or compound
Resource: https://clue.io/

Up-regulated or higher (67):
- CYP2W1 (cytochrome P450 family 2 subfamily W member 1)
- KLHL27 (kelch like family member 27)
- REEP4 (receptor accessory protein 4)
- ASCL1 (achaete-scute family bHLH transcription factor 1)
- BOP1 (BOP1 ribosomal biogenesis factor)
- ATP2C1 (ATPase secretory pathway Ca2+ transporting 1)
- EXD3 (exonuclease 3'-5' domain containing 3)
- EDA (ectodysplasin A)
- FOXN3 (forkhead box N3)
- SMYD3 (SET and MYND domain containing 3)
- FBXO11 (F-box protein 11)
- CPD (carboxypeptidase D)
- KRT5 (keratin 5)
- GPD2 (glycerol-3-phosphate dehydrogenase 2)
- KCNJ13 (potassium inwardly rectifying channel subfamily J member 13)
- INF2 (inverted formin 2)
- CDH3 (cadherin 3)
- PTK2B (protein tyrosine kinase 2 beta)
- ATF2 (activating transcription factor 2)
- TCP11L1 (t-complex 11 like 1)
- CCR9 (C-C motif chemokine receptor 9)
- C2CD5 (C2 calcium dependent domain containing 5)
- NPR2 (natriuretic peptide receptor 2)
- MLEC (malectin)
- ATP11B (ATPase phospholipid transporting 11B (putative))
- ITGB1BP1 (integrin subunit beta 1 binding protein 1)
- IQCC (IQ motif containing C)
- PPFIBP1 (PPFIB scaffold protein 1)
- EEF1E1 (eukaryotic translation elongation factor 1 epsilon 1)
- THAP11 (THAP domain containing 11)
- RREB1 (ras responsive element binding protein 1)
- PTBP2 (polypyrimidine tract binding protein 2)
- BAZ2A (bromodomain adjacent to zinc finger domain 2A)
- FZD9 (frizzled class receptor 9)
- DYNC2LI1 (dynein cytoplasmic 2 light intermediate chain 1)
- ADCY2 (adenylate cyclase 2)
- PSG3 (pregnancy specific beta-1-glycoprotein 3)
- TGFBR2 (transforming growth factor beta receptor 2)
- ERLIN1 (ER lipid raft associated 1)
- MNAT1 (MNAT1 component of CDK activating kinase)
- ADH5 (alcohol dehydrogenase 5 (class III), chi polypeptide)
- ASRGL1 (asparaginase and isoaspartyl peptidase 1)
- TIMP3 (TIMP metallopeptidase inhibitor 3)
- PLA2G2E (phospholipase A2 group IIE)
- CDHR1 (cadherin related family member 1)
- HNF4A (hepatocyte nuclear factor 4 alpha)
- ALDH1L1 (aldehyde dehydrogenase 1 family member L1)
- CCDC144A (coiled-coil domain containing 144A)
- FAM13B (family with sequence similarity 13 member B)
- LIMCH1 (LIM and calponin homology domains 1)
- DAPK1 (death associated protein kinase 1)
- C5 (complement C5)
- IPPK (inositol-pentakisphosphate 2-kinase)
- CYP2E1 (cytochrome P450 family 2 subfamily E member 1)
- CEP76 (centrosomal protein 76)
- CDC40 (cell division cycle 40)
- STK38 (serine/threonine kinase 38)
- DST (dystonin)
- PPP1R14B (protein phosphatase 1 regulatory inhibitor subunit 14B)
- NSUN5 (NOP2/Sun RNA methyltransferase 5)
- PLCE1 (phospholipase C epsilon 1)
- IFT122 (intraflagellar transport 122)
- HNRNPH3 (heterogeneous nuclear ribonucleoprotein H3)
- NPEPL1 (aminopeptidase like 1)
- AMACR (alpha-methylacyl-CoA racemase)
- PPP2R5D (protein phosphatase 2 regulatory subunit B'delta)
- BCL2 (BCL2 apoptosis regulator)

Down-regulated or lower (44):
ABHD2, AHNAK, AKR1C1, ALOX5AP, AOAH, AREG, ARFIP1, ARHGEF2, BGN, C6orf62, CACNA1I, CACNB1, CALCB, CENPE, CHST3, COL5A3, CPS1, CPS1-IT1, CXCL13, CYB5B, CYP2A6, DHRS12, DNAAF2, DRAM1, DRD1,
DYRK1B, EGFR, ERG28, ETV5, FAM222B, FXYD5, GMNN, HFE, IGFBP1, IGFBP2, IL21R, KIFBP, NALF2, NFE2L2, OXCT1, PIGB, PRKCI, RPN1, TOP2A

Gene set: CPC006 A375 24H-valdecoxib-177.6
